Jnk Bim Oxidative Steatosis GSE102982 1
Mus musculus, Enrichr library RNAseq Automatic GEO Signatures Mouse

Study: GSE102982
Set type: genes differentially expressed between conditions of a GEO RNA-seq study

Up-regulated or higher (250):
Pex3, Sec14l4, Apoa2, Rsph3a, Ces1g, Cyp2a22, Slc22a1, Nr5a2, Pnrc1, Tmem134, Gm15387, Fbxw9, Ift27, Tcta, Fbxw5, Ca5b, Faap20, Il1r1, Tysnd1, Rtl8a, Slc35d2, N4bp2l1, Onecut2, Ap2m1-ps, Rad54l,
Eif3g, Crybg2, Commd3, Slc1a2, Zfp707, Mgst1, H2ac19, Ndufaf3, Plin4, Rdh9, Ptk7, Dhrs7l, Tsku, Cpeb1, Bid, Adamtsl5, Lin7a, Cyp2d22, Tpm2, Slc22a27, Igkc, Mettl27, Gm38158, Zfp629, Ndufb4,
Pde5a, Dhdh, Klkb1, Cyp1a2, Spart, Chdh, Gm5884, Apoa4, Gm28438, Foxn3, Lancl1, Col16a1, Deptor, Cul9, Lgals1, Bcl9l, BC021767, Dstyk, Sult1c2, Rsad1, Rilp, Mcc, Fmo5, Wdr45, Tlr5,
Nudt6, Cercam, Rdh10, Ring1, Glyat, CAAA01147332.1, Angptl8, Dnmt3b, Cldn3, 4930523C07Rik, Cyp2c37, Cbr1, Msrb3, Serhl, Pierce1, Ugt2b35, Ano4, Cyp2c50, Zfp82, Zc3h12d, Hspb6, Enpp5, Tat, Gm14434, Dpp8,
Cradd, Sh3pxd2a, Inpp4a, Gdi1, Bmp4, Acad8, Avpr1a, Aasdh, Trim7, Aspg, Cpt1c, Kcnn2, GM20390, Tef, Gm13244, Scai, mt-Co2, Ankrd42, Cox5b, AU040320, STRA13, Jund, Gm5493, Gm6710, Mup-ps16,
Igkv1-117, Ids, Cmbl, Hjurp, Eri2, Zfp579, Dgka, Mical2, Coa8, B430218F22Rik, Rint1, Bckdha, Sugct, Odad1, Tspan17, Dgat2, Cyp2b9, Pdk2, Cadps2, Cox8a, Azin2, GM17661, Acss2, Serinc2, Marchf9,
Slc4a4, Lyplal1, Syt1, Creb3l4, Crygn, Cenpu, Fgfr3, Cry2, Zfp961, Pigr, Vps26b, Rai1, Palmd, GM26602, Ptprd, Gm2011, Ercc5, Sybu, Lhx6, Snx33, Dusp8, Nprl3, Paqr8, Cimap1b, Plpp3,
Tnnt1, Mblac2, Castor1, Tle3, Cdk5rap1, Birc2, Dnajc12, Pbx1, Gm12896, Hint3, Evpl, Gm8116, Osbpl5, Rai2, Rom1, Gm10175, Gm10297, Gria3, Agtr1a, Lactb2, Fbxl4, Ccdc166, Mcat, Slc39a11, Zfp771,
Nol3, Cul7, Sprr1a, Foxa1, Aldh6a1, Ugt1a5, Zfp775, Ces1e, Chrd, Abcc10, Igha, Col5a3, Rarb, Ddo, Nr1h4, Ablim2, Cyp2b13, Tmub2, Axin2, Gstm6, Ankrd46, Rab11fip3, Rgl3, Aox3, Gm10052,
Gulo, Exoc4, Rogdi, C1qtnf1, 3300002I08Rik, Arpin, Tfcp2l1, Agmo, 1810049J17Rik, Gm7902, Tenm3, Dcxr, Hemk1, C1s1, C1qtnf6, Gstt3, Adprs, Pskh1, Scrn2, AW146154, Rcan2, Stx18, Gstt1, Gxylt2, Sbk1

Down-regulated or lower (250):
1700025G04Rik 4930562C15Rik 6820431F20Rik Abhd13 Acsbg1 Actr10 Adamts2 Aimp2 Ak6 Akap5 Ankrd50 Arhgap22 Asns Atic Atp2b1 Bbip1 BC017643 Bcl2l11 Bicd1 Brme1 Btbd10 Btg3 C1galt1c1 C8b Cab39
Cacybp Carmil2 Cars1 Casp9 Cbfb Cbx1 Ccdc15 Ccne1 Cct2 Cdc25a Cdca7 Cdk11b Cenpq Cert1 Cgas Chac2 Clcn6 Clic1 Clip4 Cmip Coro1c Cpe Ctdsp2-ps Ctdspl2 Ctsl
Cubn Dbf4 Dcbld2 Ddx39a Dhx15 Dkc1 Dmtf1 Dnaaf5 Dnmt3a Dsel Dtnbp1 Dusp4 Eea1 Eif1ax Eno2 Eps15l1 Ercc6l Esf1 Fabp4 Fabp5 Fcgr4 Fip1l1 Fjx1 Foxn2 Foxp1
Frg1 Frmd6 Fth1 Gabpa Gbe1 Ggct Glrp1 Gm10171 Gm13292 Gm13461 Gm15807 Gm20479 Gm28036 GM28048 Gm4332 Gm45140 Gm4735 Gm6793 Gm7008 Gm7206 Gm7488 Gm9797 Gnb4 Gpatch4 Gpr35
Gprc5a Gsn Hmga2 Hmgn2-ps1 Hprt1 Impg2 Ippk Itpa Itpripl1 Itsn1 Jag1 Katnbl1 Kcnh7 Kdm3a Mpp1 Kif5b Klhdc3 Kmt5a Kpnb1 Ksr2 Lamtor5 Ldlr Lipa Lmnb1 Lrrc59
Luc7l3 Mbd1 Mbtps2 Mcm2 Med14 Melk Mpzl1 Msl3 Msmo1 mt-Nd3 Mtbp Mthfd1l Mup21 Nars1 Nasp Nif3l1 Nmd3 Nol4l Nopchap1 Nos1ap Nptx1 Nsd2 Nup43 Osgin1 Paf1
Pafah1b1 Pafah1b2 Parp8 Pbdc1 Pdcd6 Peak1 Pgap4 Pgm1 Pgs1 Phf10 Phf6 Pilrb2 Plk-ps1 Podxl Polr2k Pphln1 Ppig Ppil4 Ppm1g Ppp1ccb Ppp4r2 Prdm4 Prpf38b Psat1 Psph
Ptges3-ps Lars1 Pwwp2a Rab15 Rab27b Rab7 Ramp2 Ranbp17 Rbmxl1 Rhou RP23-145I16.3 RP23-325D10.3 RP23-328F3.4 Rpl17-ps9 Rps12-ps9 Rps12l1 Rrad Rrm2 Sacs Samd1 Sema3f Serpina1e Sf3a3 Sh2d5 Slbp
Slc25a46 Slc2a6 Nat2 Slc7a11 Slfn10 Slpi Sltm Smad2 Snap29 Snrnp27 Spata6 Spred2 Spsb1 Sptlc1 Srsf4 Stac3 Sub1 Sumo1 Suv39h2 Suz12 Taf5l Tagln Tcerg1 Tex10 Tiparp
Tmpo Tmx3 Tnfrsf22 Tpcn2 Tpst2 Trak2 Trim32 Trnt1 Tubb6 Txndc9 Txnrd1 Ube2n Usp37 Utp20 Vapa Vrk2 Wdr12 Wrap53 Yars1 Zbtb1 Zc3h14 Zfp1009 Zfr Zpr1 Zswim3
